Organism: Homo sapiens
Source: Harmonizome dataset LINCS L1000 CMAP Signatures of Differentially Expressed Genes for Small Molecules
Set type: small molecule perturbation
Association: gene-small molecule associations by differential expression of gene following small molecule perturbation
Measurement: gene expression by L1000 assay

Increased expression (93):
1060P11.3 ACKR3 ACSF2 ACTA2 ASMTL ASS1 ATF3 BAZ2B CBLB CCL5 CCND2 CCNG1 CDK7 CDKN1A CGA CITED2 CNN1 CNOT2 COBLL1 COL3A1 COL4A5 CRYAB CYFIP2 CYTIP DCN
DDB2 DLK1 DNAJB6 EFEMP1 EIF2S3 EIF5A ELP1 FADS3 FAM117A FAS FBLN1 FDXR FTH1 FXR1 GAS6 GDPD5 GOLGA8B GPC1 GUSBP3 HSP90AB1 HSPA1A HSPA4L HSPA8 HSPB8 HSPH1
HTR2B KCNH2 KIZ KRT13 LRPPRC MAOA MDM2 MFAP5 MYL9 NEFH NR3C1 NXN OSBPL9 PDCD4 PDGFC PIK3C2B PTGS1 PTN QPRT RAB11FIP1 RABGAP1L RCN1 RGS2 RPS27L SESN1
SLC2A3 SLC39A6 SNHG32 SNX6 SULT1A1 TIGAR TLE4 TNFRSF10B TOX TP53 TRIM22 TRIM29 TSPYL5 TTC39A UCP2 YPEL5 ZMAT3 ZNF91

Decreased expression (137):
- ACOT7 (acyl-CoA thioesterase 7)
- ADAM19 (ADAM metallopeptidase domain 19)
- AKR1C3 (aldo-keto reductase family 1 member C3)
- ALDH1A3 (aldehyde dehydrogenase 1 family member A3)
- ANO1 (anoctamin 1)
- APOBEC3B (apolipoprotein B mRNA editing enzyme catalytic subunit 3B)
- AREG (amphiregulin)
- ARHGAP12 (Rho GTPase activating protein 12)
- ATP1A1 (ATPase Na+/K+ transporting subunit alpha 1)
- AURKB (aurora kinase B)
- CCDC85B (coiled-coil domain containing 85B)
- CCL21 (C-C motif chemokine ligand 21)
- CCNA2 (cyclin A2)
- CCND1 (cyclin D1)
- CCND3 (cyclin D3)
- CCNE2 (cyclin E2)
- CCNF (cyclin F)
- CD24 (CD24 molecule)
- CDC25A (cell division cycle 25A)
- CDCA4 (cell division cycle associated 4)
- CDK1 (cyclin dependent kinase 1)
- CDK2 (cyclin dependent kinase 2)
- CDKN3 (cyclin dependent kinase inhibitor 3)
- CEMIP2 (cell migration inducing hyaluronidase 2)
- CENPU (centromere protein U)
- CEP55 (centrosomal protein 55)
- COL6A1 (collagen type VI alpha 1 chain)
- CRIP2 (cysteine rich protein 2)
- CRYBG1 (crystallin beta-gamma domain containing 1)
- DCBLD2 (discoidin, CUB and LCCL domain containing 2)
- DKK1 (dickkopf Wnt signaling pathway inhibitor 1)
- DTL (denticleless E3 ubiquitin protein ligase adapter)
- DUSP4 (dual specificity phosphatase 4)
- DUSP5 (dual specificity phosphatase 5)
- DUSP6 (dual specificity phosphatase 6)
- EDNRB (endothelin receptor type B)
- EGR3 (early growth response 3)
- ELK3 (ETS transcription factor ELK3)
- EMP1 (epithelial membrane protein 1)
- ENO1 (enolase 1)
- EPHA2 (EPH receptor A2)
- EREG (epiregulin)
- ETV1 (ETS variant transcription factor 1)
- ETV5 (ETS variant transcription factor 5)
- FABP5 (fatty acid binding protein 5)
- FABP7 (fatty acid binding protein 7)
- FEN1 (flap structure-specific endonuclease 1)
- FOSL1 (FOS like 1, AP-1 transcription factor subunit)
- GEM (GTP binding protein overexpressed in skeletal muscle)
- GLRX (glutaredoxin)
- HES1 (hes family bHLH transcription factor 1)
- HJURP (Holliday junction recognition protein)
- HLA-DMA (major histocompatibility complex, class II, DM alpha)
- HLA-DMB (major histocompatibility complex, class II, DM beta)
- HLA-DQB1 (major histocompatibility complex, class II, DQ beta 1)
- HLA-DRA (major histocompatibility complex, class II, DR alpha)
- HMGA2 (high mobility group AT-hook 2)
- HPCAL1 (hippocalcin like 1)
- ID1 (inhibitor of DNA binding 1)
- IER2 (immediate early response 2)
- IER3 (immediate early response 3)
- IGFBP4 (insulin like growth factor binding protein 4)
- IGFBP7 (insulin like growth factor binding protein 7)
- IMPA2 (inositol monophosphatase 2)
- ITGA6 (integrin subunit alpha 6)
- JAG1 (jagged canonical Notch ligand 1)
- KIF14 (kinesin family member 14)
- KRT81 (keratin 81)
- KYNU (kynureninase)
- LAMB1 (laminin subunit beta 1)
- LEF1 (lymphoid enhancer binding factor 1)
- LGALS2 (galectin 2)
- LIF (LIF interleukin 6 family cytokine)
- MARCKSL1 (MARCKS like 1)
- MELK (maternal embryonic leucine zipper kinase)
- MGP (matrix Gla protein)
- MIA (MIA SH3 domain containing)
- MKI67 (marker of proliferation Ki-67)
- MMD (monocyte to macrophage differentiation associated)
- MT1X (metallothionein 1X)
- MT2A (metallothionein 2A)
- NEIL3 (nei like DNA glycosylase 3)
- NES (nestin)
- NET1 (neuroepithelial cell transforming 1)
- NID1 (nidogen 1)
- NRGN (neurogranin)
- NRN1 (neuritin 1)
- NRP1 (neuropilin 1)
- PDK4 (pyruvate dehydrogenase kinase 4)
- PEA15 (proliferation and apoptosis adaptor protein 15)
- PEG10 (paternally expressed 10)
- PHLDA1 (pleckstrin homology like domain family A member 1)
- PHLDA2 (pleckstrin homology like domain family A member 2)
- PITPNC1 (phosphatidylinositol transfer protein cytoplasmic 1)
- PLAT (plasminogen activator, tissue type)
- PLAU (plasminogen activator, urokinase)
- PLPP2 (phospholipid phosphatase 2)
- PMEPA1 (prostate transmembrane protein, androgen induced 1)
- PMP22 (peripheral myelin protein 22)
- POLD4 (DNA polymerase delta 4, accessory subunit)
- POLE2 (DNA polymerase epsilon 2, accessory subunit)
- POLR3K (RNA polymerase III subunit K)
- PPARG (peroxisome proliferator activated receptor gamma)
- PRKCA (protein kinase C alpha)
- PRSS3 (serine protease 3)
- PTPN12 (protein tyrosine phosphatase non-receptor type 12)
- QPCT (glutaminyl-peptide cyclotransferase)
- RRM2 (ribonucleotide reductase regulatory subunit M2)
- SCML1 (Scm polycomb group protein like 1)
- SELL (selectin L)
- SERPINA3 (serpin family A member 3)
- SERPINE2 (serpin family E member 2)
- SH2B3 (SH2B adaptor protein 3)
- SLC20A1 (solute carrier family 20 member 1)
- SLC37A4 (solute carrier family 37 member 4)
- SMAGP (small cell adhesion glycoprotein)
- SOX9 (SRY-box transcription factor 9)
- SPARC (secreted protein acidic and cysteine rich)
- SPRY2 (sprouty RTK signaling antagonist 2)
- SPRY4 (sprouty RTK signaling antagonist 4)
- SRPX (sushi repeat containing protein X-linked)
- STX1A (syntaxin 1A)
- TGFBI (transforming growth factor beta induced)
- TGFBR2 (transforming growth factor beta receptor 2)
- THBD (thrombomodulin)
- TIAM1 (TIAM Rac1 associated GEF 1)
- TIMP3 (TIMP metallopeptidase inhibitor 3)
- TIPARP (TCDD inducible poly(ADP-ribose) polymerase)
- TLR4 (toll like receptor 4)
- TM4SF1 (transmembrane 4 L six family member 1)
- TNC (tenascin C)
- TNFRSF21 (TNF receptor superfamily member 21)
- TRIB2 (tribbles pseudokinase 2)
- TSPAN4 (tetraspanin 4)
- TUBB2A (tubulin beta 2A class IIa)
- UBE2S (ubiquitin conjugating enzyme E2 S)
- WWTR1 (WW domain containing transcription regulator 1)

Gene list: BRD-K65182930_NVP-AUY922_A375_24_h_0.04_um
